# BRD-K09487932

Organism: Homo sapiens
Source: Harmonizome dataset LINCS L1000 CMAP Chemical Perturbation Consensus Signatures
Set type: small molecule perturbation
Association: gene-small molecule associations by differential expression of gene following small molecule perturbation
Measurement: gene expression by L1000 assay

Increased expression (217):
LEP, SLC19A3, CLEC16A, AQP7, PLIN1, SYNE2, BICD1, PIGZ, COX5A, SOX4, PDGFB, GDPD3, ABCF3, CRYBG3, PGAP1, TTLL3, LIMK2, UTRN, GOLPH3, DENND5B, SERINC5, TRAPPC10, OR7E14P, SGPL1, NFATC2IP,
SPG11, UPK3B, ARHGEF11, IVD, ADIPOQ, RPS26, FAM222B, EPB41L4B, MIEF1, GLI1, ADGRG1, TNK2, KIF14, BHLHE41, PLCL2, GPR161, ITSN1, EFNB3, RPL23A, ARHGAP4, MAK, DAG1, MAP2, MYO7B, LPIN1,
POMT2, TTC19, ATP2B2, UNC45A, SEMA3G, CLN3, EIF5B, RPGRIP1, MOCS1, CEP68, PMEPA1, PLXNB1, HERC2, PDZD2, FHIP2B, OPLAH, CIDEC, MTMR9, WWTR1, CHPF2, PIWIL2, DIP2A, SEPTIN8, UNC119, CTNND2,
BICRA, NF2, CUX1, LRFN3, PAEP, ACSBG2, ANXA5, ALPP, NOS3, GYG2, RNF31, TLK1, PEPD, DDX11, INSR, VPS13C, RUFY2, PALMD, POM121, NUP210, TYRO3, GPRC5B, DPYSL3, CD70, DOCK4,
ZNF721, PRND, MAN2C1, APBB3, KRT83, SPTBN2, PANK2, ATP8B1, AFDN-DT, OR3A3, EVL, TGFBR3, SIN3B, OR7A10, CHSY1, MOB1A, SEMA3B, BATF3, ZNF629, ZMAT3, TARS1, ME2, MAU2, MELTF, FMNL1,
MEGF8, CARMIL1, PKD2, MC1R, TRABD, ADCY1, HKDC1, THEM6, RDH5, TRIM66, ERC2, TNFRSF8, TMEM131, APOD, ADAM17, WASF3, DMXL1, LOXL1, PITPNA, NOL8, BLMH, ATR, CTRL, RGS6, INSRR,
TCF3, DEPDC5, ROPN1B, ENGASE, S1PR1, TRAK1, CRYBG1, LSP1, HNRNPAB, ENTPD6, USP6NL, MYO5C, LIPE, HAUS2, ABCC1, IL18BP, CYB5R2, ASXL1, CAPN5, MARCHF6, LETM1, SERPINA5, FHOD3, IFNAR2, MGAT3,
SMAD6, SGSM2, REC8, SREBF1, TTYH1, DPYSL2, SCRIB, IRS1, PADI3, NHERF4, CASP6, ZNF696, HDHD3, CDH12, IDUA, RPL41, KIF21B, SLC8B1, MAMLD1, CCL1, MYRF, LRRC32, GPC1, PPARG, CLIP2,
SLC6A4, HIP1, BEGAIN, SH3BP5, NCOA1, MC4R, MFAP5, ZNF768, DYRK1B, PRKCG, RPL30, PLXNB3, PILRB, RPS6KA3, ENTPD4, ALLC, KCNIP2

Decreased expression (220):
MMP1, TRMT112, PEF1, BCL2A1, CSN3, CNR2, COX8A, PTTG3P, ERLIN1, DPM3, CNGB3, POLR2C, S100A8, PTTG1, CASQ2, CEACAM6, SUPT4H1, S100A9, OR7E24, MMP3, DLK1, MNDA, MYL4, SCGB1D1, NECAP2,
CISD1, F2RL2, NRAP, JCHAIN, LDAF1, RGS4, MRPL44, VAMP3, ACTC1, PCP4, POLB, GPR18, DUOX2, PCSK2, SPP2, COX17, VEGFC, ITGA8, IL1RN, LINC00652, GPN1, MRPL49, GAL, NMU, SERPINI1,
STAG3L4, IL24, CYP7B1, HLA-F-AS1, NDUFB2, RRP8, ISL1, IL3, NDN, LZTFL1, PPP4R2, DLG2, SHQ1, ATP5ME, DLGAP5, OR7C1, DCTN3, CCL20, DBR1, CSN1S1, KIT, PMCHL1, MYF6, CDC27, IFITM1,
PRKAB2, TBX3, IGSF6, GYPA, ANO3, EVI2A, DPF2, SMPX, PARL, PCDH7, NRIP3, PRKAA2, PIH1D1, LASP1, RHCE, AMOT, LINC00588, AZU1, ATG10, CD69, PHACTR1, CCDC59, STAB2, BTF3P11, C1orf54,
PTPN22, SMPDL3B, TMEM39B, BIN2, LOC100130331, IL11, TAGLN3, ZBTB6, GEM, ARMCX1, TGDS, PLA2G4C, GYPB, HDAC2, VCPIP1, CSTA, AGTR1, SLC34A1, CCNK, HBBP1, CFAP68, ZKSCAN8, IFNA4, UTP20, TRMT5,
PLPBP, HBB, CD5L, C1orf159, IFT46, GTF2A1, APOBEC1, RTN3, CD3D, ITGB3BP, PYCARD, RNASEH2B, IFIT5, RPA3, BDNF, GRM5, TRPA1, CKS1B, C3AR1, PSMB3, DNM3, E2F6, PCDH12, DMBT1, UROD,
KRTAP4-7, PRUNE1, XCL1, FOXN2, CCL7, TPD52L2, FYB1, LYRM4, ARL2, FAM204A, TG, TECTA, LRRC14, UQCR11, SPTA1, SGCA, TMEM258, MYOZ2, BCL7B, ITIH3, HPGDS, LPAR6, ERLIN2, STX8, LARP4,
H2BC3, ZFY, SERPINB1, S100A14, SLC2A2, SAMSN1, COX6A1, CASP1, EIF3I, PHGDH, F2RL3, VDAC3, USPL1, PDE5A, TRPV5, LATS1, TMCO1, MSTN, AIMP1, ARHGAP25, KRT33B, CCL16, PFDN2, ADH6, HRH4,
LYZ, SNX2, POU4F2, ABCB6, TAF12, EXT1, NMBR, POLR2G, FGL2, ART1, COL19A1, APOA2, ULBP1, COX6B1, NALF2, ABI3BP, TIMP3, HLA-DRB6, TBCB, POLR2L
